LJP006 HS578T 24H-WYE-125132-0.12
Homo sapiens, Enrichr library LINCS L1000 Chem Pert

Set type: genes differentially expressed after treatment with a drug or compound
Resource: https://clue.io/

Up-regulated or higher (57):
ABCC3, ANK3, ANKRD36B, ASS1, AZGP1, BIK, CCN2, CCND1, CDC25B, CDC42EP3, CEACAM6, CHRDL1, CIRBP, CREB1, CSF1R, EPB41L4B, F13A1, F2RL1, FCGBP, FGFR3, FZD5, GUCY1A1, IL13RA2, IL1B, IRS2,
JADE2, KLF6, KLHL21, LAMC2, LIMS1, LOC100272216, MAF, MAN2A1, MAP7, MUC2, MYRF, NOTCH2NLA, NPY1R, NT5E, OPTN, P4HTM, PEG3, PLA2G2A, PLPP2, PROM1, RAMP1, RELB, RGL2, RGS10, SOX11,
SPON2, SSBP3, STAP2, TTC17, VNN1, ZBTB16, ZYX

Down-regulated or lower (89):
- IFI27 (interferon alpha inducible protein 27)
- CNN3 (calponin 3)
- RAB5IF (RAB5 interacting factor)
- CD320 (CD320 molecule)
- LRRC59 (leucine rich repeat containing 59)
- PIR (pirin)
- CLU (clusterin)
- ASCC3 (activating signal cointegrator 1 complex subunit 3)
- CKAP4 (cytoskeleton associated protein 4)
- EIF5A (eukaryotic translation initiation factor 5A)
- SPP1 (secreted phosphoprotein 1)
- DNAJA3 (DnaJ heat shock protein family (Hsp40) member A3)
- HILPDA (hypoxia inducible lipid droplet associated)
- ENO1 (enolase 1)
- SLC1A4 (solute carrier family 1 member 4)
- TMEM47 (transmembrane protein 47)
- UGDH (UDP-glucose 6-dehydrogenase)
- GGH (gamma-glutamyl hydrolase)
- SRPRB (SRP receptor subunit beta)
- CDC6 (cell division cycle 6)
- TIMELESS (timeless circadian regulator)
- IDI1 (isopentenyl-diphosphate delta isomerase 1)
- RHOB (ras homolog family member B)
- ASPH (aspartate beta-hydroxylase)
- GBP1 (guanylate binding protein 1)
- CCND3 (cyclin D3)
- PCNA (proliferating cell nuclear antigen)
- PGD (phosphogluconate dehydrogenase)
- MPZL1 (myelin protein zero like 1)
- ALDH18A1 (aldehyde dehydrogenase 18 family member A1)
- REEP5 (receptor accessory protein 5)
- YWHAE (tyrosine 3-monooxygenase/tryptophan 5-monooxygenase activation protein epsilon)
- PCLAF (PCNA clamp associated factor)
- CSRP2 (cysteine and glycine rich protein 2)
- NRN1 (neuritin 1)
- OPN3 (opsin 3)
- CFH (complement factor H)
- ASNS (asparagine synthetase (glutamine-hydrolyzing))
- AARS1 (alanyl-tRNA synthetase 1)
- STRA13
- BCAT1 (branched chain amino acid transaminase 1)
- PAICS (phosphoribosylaminoimidazole carboxylase and phosphoribosylaminoimidazolesuccinocarboxamide synthase)
- NEFL (neurofilament light chain)
- PHGDH (phosphoglycerate dehydrogenase)
- TARS1 (threonyl-tRNA synthetase 1)
- MARS1 (methionyl-tRNA synthetase 1)
- YARS1 (tyrosyl-tRNA synthetase 1)
- ALDH3A1 (aldehyde dehydrogenase 3 family member A1)
- CPE (carboxypeptidase E)
- PDIA3 (protein disulfide isomerase family A member 3)
- EIF4EBP1 (eukaryotic translation initiation factor 4E binding protein 1)
- AKR1B10 (aldo-keto reductase family 1 member B10)
- GSTM3 (glutathione S-transferase mu 3)
- IFI44L (interferon induced protein 44 like)
- ABCD3 (ATP binding cassette subfamily D member 3)
- CD24 (CD24 molecule)
- GINS2 (GINS complex subunit 2)
- PPP1R3C (protein phosphatase 1 regulatory subunit 3C)
- PGK1 (phosphoglycerate kinase 1)
- IARS1 (isoleucyl-tRNA synthetase 1)
- PLOD2 (procollagen-lysine,2-oxoglutarate 5-dioxygenase 2)
- NME1 (NME/NM23 nucleoside diphosphate kinase 1)
- SLC16A3 (solute carrier family 16 member 3)
- P4HA2 (prolyl 4-hydroxylase subunit alpha 2)
- RFC2 (replication factor C subunit 2)
- MCM3 (minichromosome maintenance complex component 3)
- FOLR1 (folate receptor alpha)
- BST2 (bone marrow stromal cell antigen 2)
- SCD (stearoyl-CoA desaturase)
- MLEC (malectin)
- MSMO1 (methylsterol monooxygenase 1)
- HMGCS1 (3-hydroxy-3-methylglutaryl-CoA synthase 1)
- BNIP3 (BCL2 interacting protein 3)
- DDIT4 (DNA damage inducible transcript 4)
- LSM4 (LSM4 homolog, U6 small nuclear RNA and mRNA degradation associated)
- PDGFRL (platelet derived growth factor receptor like)
- G3BP1 (G3BP stress granule assembly factor 1)
- TSPAN3 (tetraspanin 3)
- LEF1 (lymphoid enhancer binding factor 1)
- PGAM1 (phosphoglycerate mutase 1)
- SKP2 (S-phase kinase associated protein 2)
- MLLT11 (MLLT11 transcription factor 7 cofactor)
- PEX11A (peroxisomal biogenesis factor 11 alpha)
- SLC7A5 (solute carrier family 7 member 5)
- SEC22B (SEC22 homolog B, vesicle trafficking protein)
- SNAP25 (synaptosome associated protein 25)
- HK2 (hexokinase 2)
- ALDH1A1 (aldehyde dehydrogenase 1 family member A1)
- S100A4 (S100 calcium binding protein A4)
